CPC006 PC3 6H-BRD-K17140735-11.1
Homo sapiens, Enrichr library LINCS L1000 Chem Pert

Set type: genes differentially expressed after treatment with a drug or compound
Resource: https://clue.io/

Up-regulated or higher (99):
- BCR (BCR activator of RhoGEF and GTPase)
- NOTCH1 (notch receptor 1)
- EMC7 (ER membrane protein complex subunit 7)
- CBX3 (chromobox 3)
- ATP2C1 (ATPase secretory pathway Ca2+ transporting 1)
- ZSWIM1 (zinc finger SWIM-type containing 1)
- TGFB2 (transforming growth factor beta 2)
- TAX1BP1 (Tax1 binding protein 1)
- HSPH1 (heat shock protein family H (Hsp110) member 1)
- LILRA6 (leukocyte immunoglobulin like receptor A6)
- CD3E (CD3 epsilon subunit of T-cell receptor complex)
- PRX (periaxin)
- CAPN10 (calpain 10)
- MAPRE3 (microtubule associated protein RP/EB family member 3)
- COPS8 (COP9 signalosome subunit 8)
- IDUA (alpha-L-iduronidase)
- ATXN10 (ataxin 10)
- APOE (apolipoprotein E)
- CDHR1 (cadherin related family member 1)
- CDH3 (cadherin 3)
- HSD17B11 (hydroxysteroid 17-beta dehydrogenase 11)
- HNRNPDL (heterogeneous nuclear ribonucleoprotein D like)
- ARMC1 (armadillo repeat containing 1)
- CEBPZ (CCAAT enhancer binding protein zeta)
- CAV2 (caveolin 2)
- ACSF2 (acyl-CoA synthetase family member 2)
- ARID5B (AT-rich interaction domain 5B)
- ZNF512B (zinc finger protein 512B)
- OR2B2 (olfactory receptor family 2 subfamily B member 2)
- C5 (complement C5)
- ADH5 (alcohol dehydrogenase 5 (class III), chi polypeptide)
- CASP1 (caspase 1)
- AP2S1 (adaptor related protein complex 2 subunit sigma 1)
- FBXL12 (F-box and leucine rich repeat protein 12)
- AK2 (adenylate kinase 2)
- COL1A1 (collagen type I alpha 1 chain)
- NRXN3 (neurexin 3)
- CNTN1 (contactin 1)
- LAP3 (leucine aminopeptidase 3)
- ABCA5 (ATP binding cassette subfamily A member 5)
- FOXI1 (forkhead box I1)
- MNAT1 (MNAT1 component of CDK activating kinase)
- NFATC3 (nuclear factor of activated T cells 3)
- HIC2 (HIC ZBTB transcriptional repressor 2)
- CALU (calumenin)
- ARHGEF6 (Rac/Cdc42 guanine nucleotide exchange factor 6)
- NR0B2 (nuclear receptor subfamily 0 group B member 2)
- NPHP1 (nephrocystin 1)
- PLXDC1 (plexin domain containing 1)
- TRAPPC3 (trafficking protein particle complex subunit 3)
- SYK (spleen associated tyrosine kinase)
- NR0B1 (nuclear receptor subfamily 0 group B member 1)
- ZWINT (ZW10 interacting kinetochore protein)
- NPHP4 (nephrocystin 4)
- ERLIN1 (ER lipid raft associated 1)
- PLCE1 (phospholipase C epsilon 1)
- MELK (maternal embryonic leucine zipper kinase)
- BBX (BBX high mobility group box domain containing)
- NRG1 (neuregulin 1)
- EDA (ectodysplasin A)
- HDGFL3 (HDGF like 3)
- HNF4A (hepatocyte nuclear factor 4 alpha)
- RAP1GAP (RAP1 GTPase activating protein)
- CEP76 (centrosomal protein 76)
- CAT (catalase)
- SLC27A3 (solute carrier family 27 member 3)
- SMC1A (structural maintenance of chromosomes 1A)
- GPR107 (G protein-coupled receptor 107)
- KIF5C (kinesin family member 5C)
- CLEC4A (C-type lectin domain family 4 member A)
- SLC38A7 (solute carrier family 38 member 7)
- ATP1A1 (ATPase Na+/K+ transporting subunit alpha 1)
- NOS3 (nitric oxide synthase 3)
- NUDT7 (nudix hydrolase 7)
- ZSCAN5A (zinc finger and SCAN domain containing 5A)
- ASRGL1 (asparaginase and isoaspartyl peptidase 1)
- ATP5F1D (ATP synthase F1 subunit delta)
- CCDC93 (CCC complex scaffolding subunit CCDC93)
- ESR1 (estrogen receptor 1)
- PPP1R14B (protein phosphatase 1 regulatory inhibitor subunit 14B)
- PAX4 (paired box 4)
- PHKB (phosphorylase kinase regulatory subunit beta)
- GTF2H2B (general transcription factor IIH subunit 2B (pseudogene))
- AQP1 (aquaporin 1 (Colton blood group))
- DBH (dopamine beta-hydroxylase)
- JPT2 (Jupiter microtubule associated homolog 2)
- DGKE (diacylglycerol kinase epsilon)
- CHMP4A (charged multivesicular body protein 4A)
- CBLL1 (Cbl proto-oncogene like 1)
- CPD (carboxypeptidase D)
- UBE2C (ubiquitin conjugating enzyme E2 C)
- DUT (deoxyuridine triphosphatase)
- NOX4 (NADPH oxidase 4)
- CCL25 (C-C motif chemokine ligand 25)
- FOXRED2 (FAD dependent oxidoreductase domain containing 2)
- CMAS (cytidine monophosphate N-acetylneuraminic acid synthetase)
- ZWILCH (zwilch kinetochore protein)
- KRT5 (keratin 5)
- CRY2 (cryptochrome circadian regulator 2)

Down-regulated or lower (59):
ABCG1, ADAR, AMBN, APBA1, ASB1, ASMT, ATP9A, ATXN7L1, BBIP1, BFAR, BMP7, BTN3A1, CACNA1I, CACNA1S, CCL22, CD7, COL2A1, COPB2, CTTN, DCAF7, DCLK2, DDX3X, DPP6, EED, EGFR,
EXO5, FAM53B, FHL2, GAR1, GFI1B, GFPT1, GPX7, H2AC8, HDAC6, HNRNPH2, HOXA6, HPCAL4, HROB, KIF14, KRT31, LINC00652, LINC01565, LYRM1, MAP3K12, MAPKAPK2, MARCKS, MTERF3, NGRN, NNT, NPRL2,
NPRL3, NUS1P3, PSME2, RECK, RNMT, RPN1, RXYLT1, SOS2, TDRD3
